# LJP008 A375 24H-mocetinostat-10

Organism: Homo sapiens
Source: Enrichr library LINCS L1000 Chem Pert
Set type: genes differentially expressed after treatment with a drug or compound
Resource: https://clue.io/

Up-regulated or higher (170):
ABCA1, AHNAK2, ASRGL1, ASS1, ATF3, AVPI1, BAMBI, BASP1, BIRC3, CCDC92, CCK, CCN1, CCN2, CCNA1, CCNG2, CD24, CD55, CD9, CDKN1A, CDKN1C, CEBPA, CEBPB, CEMIP, CEMIP2, CHAC1,
CHIC2, CHMP1B, CITED2, COBL, CREM, CRISPLD2, CTH, CTSL, CTSV, CXADR, CXCL8, DACH1, DNAJA1, DNAJB1, DNAJB2, DUSP1, DUSP10, DUSP5, EGR1, EGR3, EIF4A3, ENC1, ENPP1, EZR, FAM107A,
FOS, FOSB, FZD7, G0S2, GADD45A, GADD45B, GDPD5, GOT1, GPRC5A, GREM1, H1-10, H1-2, H2AC6, H2AC8, H2BC12, H2BC12L, H2BC5, H2BC6, H2BC7, H2BC8, H4C8, HERC5, HERPUD1, HES1, HEXIM1,
HIPK1, HMGCS1, HSPA1A, HSPA2, HSPA5, HSPA6, HSPB8, ID1, ID2, ID3, IDS, IER2, IER3, IER5, IFI6, IFIT1, IFRD1, IGKV4-1, IL6, IRF7, ISG15, ISG20, ITM2A, JARID2, JUNB,
KLF10, KLF4, KLHL24, KRT8, LBH, LGALS3, LGMN, LMO3, MAOB, MMD, MMP1, MMP3, MRPS31, MYO10, NFIL3, NOSIP, NPC1, NR4A1, NR4A2, NR4A3, OLFM1, PCK1, PEG10, PEG3, PLA2G2A,
PLAU, PLK2, PMAIP1, POR, PPP1R15A, PRKAG2, PRKAR2B, PTN, RAP1GAP, RARRES2, RBP1, RGS16, RGS2, RHOB, RND3, RRAD, RYBP, SAT1, SFTPC, SHC1, SIK1, SLC2A3, SLPI, SMAD7, SOX4,
SPIN1, SPON1, SQSTM1, SYBU, TBX3, TDRD7, TIPARP, TMEM158, TNC, TPSAB1, TPSB2, TSC22D1, TSPAN7, TUFT1, WDR47, WFDC1, WFS1, XK, ZFAND5, ZNF331

Down-regulated or lower (87):
TCN1, BRCA1, C2CD5, PGM1, IFI16, PCLAF, FKBP10, PTPRZ1, DKK1, EEF1AKMT3, CDK2AP1, GSAP, MYBPC1, MYCBP, ZEB1, CDC25A, MDK, TYMS, CCND2, ERBB3, IFRD2, RAD23B, CDK1, JADE2, SFRP1,
TFF1, LGALS3BP, NBN, PAICS, MLLT11, CD59, MARCKSL1, RECQL, AKT1, ANXA4, TP53, HOXA10, NID1, HSD17B11, STMN1, IGFBP2, TSPAN6, BACE2, IRAK1, LYPLA1, CRTAP, ADI1, FXYD3, NES, ITGB5,
PRDX3, COL4A2, TLCD3A, CA12, NNT, SNX10, GUCY1A1, OBSL1, SORBS3, APOBEC3G, MAGEA6, APOL3, DLK1, LAMB1, WSB2, RAB13, GBE1, LAMC1, TUBB, MAGEA3, PDHX, UBE2A, HLA-DQB1, NRN1, HLA-DQA1,
HMGA2, PLTP, TAPBP, COL4A1, SPARC, CALML3, TOP2A, MAGEA12, PKP4, CDK4, BCHE, MICALL1
